heroin 5462328 mouse GSE30305 sample 2668
Mus musculus, Enrichr library Drug Perturbations from GEO

Study: GSE30305
Set type: genes differentially expressed after treatment with a drug or compound
Resource: http://www.ncbi.nlm.nih.gov/geo/

Up-regulated or higher (350):
0610009L18Rik 2310010J17Rik 2900060B14Rik 4921517D22Rik 4930542C16Rik 4933411G06Rik 9630021D06RIK Abhd13 Acox2 Actb Actr6 Actr8 AF067061 Agt Alcam Amd2 Ano2 Apoc1 Arcn1 Arf4 Arg2 Arhgap33 Arhgap36 Arhgap5 Arl4d
Asb11 Ass1 Atp5f1e Atp5mk AW551984 Bex1 Bmyc Bst2 C130089K02Rik C1ql2 C2 C8b Cabp7 Cacybp Calml3 Cartpt Ccl5 Cct5 Cd72 Cdc123 Cdc42ep3 Cdc42se2 Cfap141 Cfap20 Chat
Chic1 Clec3b Clta Cox11 Cox7b Cpeb2 Cpsf3 Crh Crym Csnk2a1 Ctss Ddx3x Def6 Dgkk Dio2 Dio3 Dipk2b Dlk1 Dnajb4 Dpf2 Drd1 Drd2 Dusp1 Dusp14 Eapp
Ecel1 Eeig2 Efnb2 Egr2 Egr4 Eid1 Eif4g2 Eif5a2 Emc7 Erp44 Esyt3 Fam161b Ffar3 Fibcd1 Fig4 Fos Foxg1 Frem3 Fzd2 Gabra1 Gal Galnt13 Gatm Gbp9 Gclc
Glul Cycs Gm14325 Gm2897 Gm4997 Gopc Gpm6b Gpr149 Gpr6 Gpr88 Gpx3 Ngb Gypa H3f5 Hbb-b2 Hcrt Hebp1 Hes5 Hexb Higd1a Hmgb2 Hmgn2 Hnrnpa2b1 Hnrnpu Hoxa6
Hsp90aa1 Hspa5 Idi1 Ido1 Ifi27l2a Iftap Igsf1 Il22ra1 Impa1 Inmt Inpp1 Inpp5j Ints8 Isca2 Isg15 Isl1 Itih3 Jam3 Jmjd1c Junb Kcna5 Kcne2 Kctd12 Kif21b Kif27
Klhl13 Klhl2 Krt20 Kti12 L1cam Lancl3 Lce1a1 Dld Lgals3bp Lin7c Lmo2 Lpgat1 Lrp1 Lrrc4c Lyz2 Lzts3 Magohb Map2k1 Mgp Micu3 Morf4l1b Mrgprg Mro Mrpl13 Mrpl18
Mrpl39 mt-Nd4l mt-Nd6 Mxi1 Myh14 Naip2 Ndn Ndrg4 Ndufaf5 Ndufb4 Ndufb5 Ndufc2 Necab1 Nkx2-1 Nlgn1 Arc Nono Npm3-ps1 Nr1d2 Nr3c1 Nscme3l Nsun7 Ntrk2 Oasl2 Ocm
Or51a24 Or5b118 Or8k16 Oxt Paics Pam Pan3 Pcdhac1 Pcdhb9 Pcna Pcnp Pcp4 Pdcd1 Pdf Pdyn Pecr Penk Per2 Pgam1 Pgrmc1 Phf19 Phyhipl Pik3r4 Pim2 Plin2
Pmch Pmpcb Rbp4 Prpsap2 Prr7 Ptgds Ptpn5 Ptpra Rack1 Rad21 Ramac Rarb Rbm12b2 Rdx Rec8 Rem2 Rer1 Resp18 Rgs14 Rgs9 Rhox2d Rhox4g Rian Rmi1 Rn18s
Rnf115 Rpl22l1 Rps25 Rraga Rrp8 Rsu1 Rwdd2b Rxfp3 Sarnp Sash1 Scn4b Scx Sdhd Serpina9 Sertad4 Spp1 Sh3d19 Sh3glb1 Sh3rf2 Shb Slc10a4 Slc10a4-ps Slc12a5 Slc13a4 Slc17a1
Slc18a3 Slc24a1 Slc25a4 Slc27a6 Slc30a4 Slc37a4 Slc3a2 Slc5a7 Slc71a2 Smarca5 Smim3 Smu1 Snx1 Snx3 Snx5 Sox2 Sparc Sparcl1 Spata31d1a Spcs2 Spink8 Spon1 Sprr2a1 Spty2d1 Srgn
Srp72 Stab2 Stag3 Stk32b Stk32c Sugt1 Swi5 Sytl4 Tars1 Tbc1d21 Tbc1d8 Tdg-ps2 Thbd Tm9sf3 Tmeff1 Tmem106b Tmie Tmprss11a Tnfrsf25 Tomm70a Top2b Traf7 Tspan13 Tspan3 Tspyl4
Tsr3 Ttc9 Tuba3b Txnrd1 Tzmp1 Ube2j1 Ube2z Ubtfl1 Ucp1 Usp10 Utp15 Vat1l Vmn1r213 Vpreb1a Vps4b Wdr6 Wfdc8 Ywhaz Zcchc12 Zfand1 Zfand6 Zfp687 Zfp938 Zic1 Zxda

Down-regulated or lower (250):
Cnih3, Tagln3, Doc2g, Hbb-bt, Prl, Adgrl4, Trbv13-2, Pamr1, Satb1, Edn1, R3hdm2, Kank3, Cdkn1c, Ptges3, Neurod2, S100a5, Ccdc3, Tle2, Ppm1e, Fxyd5, Ovol2, Hepacam, Sowahb, Pdlim1, 9330159N05Rik,
Dlgap1, Hspb3, Prss35, 4732423E21Rik, Catsperz, Camta2, Chrd, Flt1, Adamts19, Otop2, Fhad1, Prkar1b-rs, Kcnc4, Fam81a, Ube2ql1, Gca, Tspan17, Trh, Prickle1, LHFP, Rims3, Cpne6, Pip4k2c, Wnt10a, St8sia5,
Fmn1, Mapk11, Vwf, Tuba8, Garnl3, Sel1l3, 9130024F11Rik, Lgr5, Cpne9, Chst8, Pltp, Pak1, Omp, Wfdc2, Nfix, Tmem125, C330006P03Rik, Necab3, Ext1, Tcap, Alox12b, Slc30a3, Myrip, Arhgef19, Dkk3,
LOC100041504, Dapk2, 9430014F16Rik, Lct, Vxn, Cebpb, Th, Ms4a15, Pcbp3, Fezf2, Klhl40, Nrn1, Plekha2, Nrip3, Pcmtd2, Ttr, Sox18, Zyx, Ccl21a, Ipcef1, Col5a1, Rep15, Slc6a3, Eno1b, Rprm,
Rab3d, Nppa, Olfm1, Enpp2, Arhgef25, Rfng, Stx1a, Homer2, Ly6g6e, Fcmr, Ttc9b, Tbr1, Bhlhe22, Kcnmb4, Tmem178, Septin9, Kpnb1, Cbln1, Mpped1, Ptprb, Mlip, Dctn1, Cdh6, Gata2, Cacnb3,
Gng4, Plscr3, Xdh, Ntn5, Tmem108, Ecrg4, R3hdm4, Cldn5, Neat1, Olfm2, Vip, Akr1c18, Sdf2l1, Or4a70, Col24a1, Ly6a, Slc17a7, Maf, Fetub, Medag, Frmd7, Pvalb, Rassf3, Epop, Lrg1,
Dalrd3, Krt14, Cort, Rasl11b, Calb2, Hs3st2, Otx1, Cdhr1, Chrm3, Igfbp5, Acer2, 2810029C07Rik, Cck, Erbin, Slc26a4, Eps8l2, Adcy8, Sorbs3, Ly6e, Dusp7, Rasl10a, Serpini1, Dkkl1, Nptx1, Hapln4,
mt-Nd5, Klf2, Lbp, Ccn4, Slc4a1, Rell1, Islr2, CCL21C, Hs3st3a1, Htr3a, Agpat3, Ddb1, Rapgefl1, Sp7, Aqp1, Igfbp6, Atp1b1, Tnnt1, Cckbr, Ca4, Hkdc1, Mtfp1, Mkx, Emx1, Igsf21,
Stard8, Cga, Psmd14, Osbpl5, Adcyap1, Olfml2b, Arhgap15, mt-Atp6, Mrgprb2, Lingo1, Htr5b, Cpne4, Rspo3, Sox17, Alas2, Jdp2, Stac2, Hbb-bs, H1f0, Gh, Sp8, Cadps2, Dlx1, Scgn, Igfn1,
Ncald, Trhde, Vasn, Tnnc1, Tanc1, Tshz3, Kash5, Mmrn2, Myl4, Foxq1, Ccn2, Crhbp, Esam, Erdr1x, Galnt9, Mas1, Nr4a2, Tbx21, Dlx2, Syn1, Capn6, Hba-a1, Plin4, Kcnab3, Sidt1
